CPC017 HT29 6H-pp 2-10.0
Homo sapiens, Enrichr library LINCS L1000 Chem Pert

Set type: genes differentially expressed after treatment with a drug or compound
Resource: https://clue.io/

Up-regulated or higher (26):
ELK4, DDB2, ACTL7A, SYNE2, HNRNPH2, ADA, AGFG2, EIF3A, EBP, CRYZ, CYP1A2, PLS1, TRIM13, ATF4, SPAG7, SORBS3, CBLL1, ALDH6A1, IDUA, PAFAH1B3, ADH5, CHKB, TMEM259, TMCO1, FGF21,
ATP6V0E1

Down-regulated or lower (40):
- AIP (AHR interacting HSP90 co-chaperone)
- AKR1B1 (aldo-keto reductase family 1 member B)
- AMDHD2 (amidohydrolase domain containing 2)
- ANKRA2 (ankyrin repeat family A member 2)
- AQP1 (aquaporin 1 (Colton blood group))
- ATP2B1 (ATPase plasma membrane Ca2+ transporting 1)
- ATP2B2 (ATPase plasma membrane Ca2+ transporting 2)
- AURKA (aurora kinase A)
- BCLAF1 (BCL2 associated transcription factor 1)
- BDH2 (3-hydroxybutyrate dehydrogenase 2)
- BMP7 (bone morphogenetic protein 7)
- C6orf47 (chromosome 6 open reading frame 47)
- CA4 (carbonic anhydrase 4)
- CCL5 (C-C motif chemokine ligand 5)
- CCR9 (C-C motif chemokine receptor 9)
- CDC40 (cell division cycle 40)
- CHD8 (chromodomain helicase DNA binding protein 8)
- CNMD (chondromodulin)
- CREB1 (cAMP responsive element binding protein 1)
- CYP4A11 (cytochrome P450 family 4 subfamily A member 11)
- DDIT4 (DNA damage inducible transcript 4)
- DPP6 (dipeptidyl peptidase like 6)
- EHMT1 (euchromatic histone lysine methyltransferase 1)
- EML3 (EMAP like 3)
- EN1 (engrailed homeobox 1)
- GJB3 (gap junction protein beta 3)
- HDAC6 (histone deacetylase 6)
- HNRNPAB (heterogeneous nuclear ribonucleoprotein A/B)
- HUNK (hormonally up-regulated Neu-associated kinase)
- HUS1 (HUS1 checkpoint clamp component)
- JPT2 (Jupiter microtubule associated homolog 2)
- LINC00652 (long independently transcribed non-coding RNA 652)
- MRPL19 (mitochondrial ribosomal protein L19)
- NAXD (NAD(P)HX dehydratase)
- NCAPD2 (non-SMC condensin I complex subunit D2)
- NOS3 (nitric oxide synthase 3)
- PGGT1B (protein geranylgeranyltransferase type I subunit beta)
- PRPF18 (pre-mRNA processing factor 18)
- SH3BP5 (SH3 domain binding protein 5)
- SMNDC1 (survival motor neuron domain containing 1)
